BB-77-QQ71_0.1uM
Homo sapiens, Harmonizome dataset NIBR DRUG-seq U2OS MoA Box Gene Expression Profiles

Dose=0.1uM, Ricolinostat, HDAC6 targeting HDAC6 (Novartis, 53340666)

Link: https://pubchem.ncbi.nlm.nih.gov/compound/53340666
Set type: drug perturbation
Association: gene-drug perturbation associations by differential expression of gene following drug perturbation
Measurement: gene expression by RNA-seq

Increased expression (221):
RPL28, RPL37A, RPLP2, RPS15, COX8A, RPS18, NDUFA11, LGALS1, NDUFB10, ATOX1, TBCB, FTL, SELENOW, NDUFA3, LSM7, APEH, OLFML3, OAZ1, CFAP53, SEC61A1, HMGA1, RPL18A, EIF5AL1, TIMP1, PRRX2,
FAAP20, POLR2L, PPDPF, MFAP2, UBA52, COX6B1, SNRPB, TRAP1, MVP, PRPF8, PSMB6, KRT17, BLVRB, SSR4, PRAF2, LMNA, SNRPD2, PHPT1, RABAC1, FAU, RPS27, NDUFA13, RPL31, PPP1CA, MMP14,
MANBAL, UBC, NDUFA9, C12orf57, GSTP1, RPL18, TMEM109, FBXW5, MFGE8, AXL, TMEM9, ATP5F1D, CAVIN1, MAP7D1, FKBP2, TMEM132A, ADRM1, P4HB, ZDHHC8, HSPB1, POLR2I, ATP6V0B, TIMM17B, MYL12B, SMARCD2,
BOLA2B, CD81, MLF2, SNX8, PGRMC2, TMEM205, NDUFV3, TAGLN2, SNRNP200, RPS5, UCK2, RNASEK, PYCR1, CCND3, PSMB3, CDC20, CALR, FLOT1, SCAND1, IMPDH2, A1BG, ZSWIM8, NDUFS7, LAMTOR1, HYAL2,
NAA38, HSPA4, CTSA, SSC4D, TMEM214, GAPDH, AP2S1, PIH1D1, CIB1, CLPP, MRC2, POLR2E, PCOLCE, SHISA4, RPL15, TRIM27, KEAP1, UQCC3, CDC34, BCAR1, PEX14, FIBP, PLOD3, BOK, CORO1C,
CAPNS1, RBM38, GNA12, PTK7, MSRB1, FAM110A, NF2, NCSTN, CORO1B, EGFL7, TUBB, ELOVL1, RPP21, PTOV1, PAFAH1B3, RPSA, AGTRAP, UQCR11, RHOG, C19orf81, LTBR, ANLN, SSNA1, SYNGR1, RPL35A,
PPP6R1, ECHS1, ASPSCR1, HSD17B11, PPP4C, MT1E, SLC25A11, CPNE2, BUD31, ARHGEF25, WDR46, ZNRD2, RAD9A, TK1, FAM50A, BCKDK, MICOS13, TBC1D22A, AP1M1, C1QL1, ERGIC1, POLD2, HSD17B10, TTLL12, EIF3G,
RPL41, POLR2C, YDJC, METRN, CTSD, C1orf198, TMEM258, FAM151B, NFRKB, ILK, FDX2, GATAD2B, CST3, ABHD14A-ACY1, IKBKG, CDT1, GMEB1, TNIP1, DYNLRB1, ARC, ACTN4, COX5B, SPDL1, DRG2, KISS1,
FZR1, MAPKAPK3, PDGFRB, MOGS, AKT1S1, ZDHHC18, FGF8, PCSK7, TECR, PLOD1, XRCC1, FUOM, KCTD2, FADS2, SENP1, MBOAT7, MVB12A, TMEM160, MFSD2B, PRKCA, TSPAN4

Decreased expression (431):
NDUFAF8, ACTG1, DHRS2, EEF1A1, RPL27A, XRCC6, CDKN2C, EIF1, PABPC4, PRAME, RPL4, TAF9, PGK1, ERAL1, TARDBP, MTCH1, CYCS, HNRNPAB, NFKBIA, RPS20, TPT1, NME1-NME2, SRSF3, RPL9, KTN1,
RPL11, SPPL2A, RPL3, GNAS, FEN1, RSL24D1, TAF11, S100A10, RPS4X, HNRNPD, EEF1D, RAN, SRSF9, DYNLL1, PIM3, PCLAF, CLPTM1L, LAMTOR5, KRT10, JTB, CCN2, RPL23, SLC66A2, TLNRD1, ANXA5,
SMIM10L1, JPT2, COX7A2, RBM3, RPL34, COTL1, ZNHIT3, RPS23, RNASE3, DNAJC5, ATP5PF, TCF7L1, RPL6, TMEM177, CRELD2, HNRNPA1, CD99, XAGE1A, NUP85, CDK4, SEC13, SRP14, MSMO1, FTH1, EBNA1BP2,
RXYLT1, PDIA6, METTL9, TOMM34, B2M, PCBP1, FSTL1, RPL12, PEBP1, TUBA1C, PARK7, TMA7, PSMA1, RPL7, SUMO2, RPAP1, LRRC37B, TPM1, MAGEF1, SNRPC, HBP1, HERPUD1, TUBB6, FKBP3, ALDH9A1,
DDX5, CHCHD2, MAGEA1, CBY1, RPL17-C18orf32, NEFL, ATP6V0C, MAPRE1, HSBP1, RPS12, RPL35, CLNS1A, MRPS7, RPS27A, RPL21, GXYLT2, RPS17, ATP5PB, CYTH3, FHL2, HNRNPF, ERCC3, COMMD7, HDDC2, SNAP29,
B9D2, C8orf88, STMN1, PITPNB, NPM1, CNDP2, HNRNPA2B1, GGA3, SLC25A5, PJA1, FBXO22, MAGEA3, CMTM3, ILF2, MTHFD2, ATP5PO, RCC2, COA4, ATP5MC3, PRELID3B, NBEAL1, NME4, VPS72, WDR45, PRPF4,
MPC1, POLA2, PSMF1, DNMT1, SRSF1, RRAGA, SEC61B, XPC, TRIR, RPS8, POC1A, OLA1, ANP32B, KCNMB4, SFPQ, NPC2, SRSF5, AMIGO2, ITGAE, NACA, CCT6A, SLC31A1, SND1, ARPC2, CCDC97,
CHCHD1, KHNYN, COX5A, COA5, CMTM8, TADA3, MAGEA12, FAM168B, MAP3K4, HNRNPM, C1orf216, PEA15, RPS6, NDN, RPL29, DHRS4, DHX57, HJURP, ANXA2, BAG2, PFDN1, EIF3H, AFG3L2, PLK2, RPL7A,
LETM2, ATP1B3, YWHAE, HRNR, LTAP1, BANF1, GOLT1A, MRPS16, KIF11, TOMM70, DUT, BCL11B, WLS, STRADA, ATN1, RNF34, SPG21, SNX5, CNOT10, RRM2, CALM2, MAPK1IP1L, PELO, CENPF, USP30,
SWI5, YBX3, RAB1A, UBAP1, KLK6, ZNF207, URI1, RPL5, SDF2L1, VMA21, DDX27, MLXIPL, C1orf122, ZSCAN29, PTS, RPL14, TYMS, GNL3, WAC, HNRNPR, TSPAN6, DCTPP1, CCNL2, TXNL4A, CREBBP,
ACTN1, MCM3, LAPTM4B, SPTLC1, CROT, TUT4, PSMB4, TMEM219, NPC1, LRRC23, SAC3D1, HACD3, GOLGA4, RPS28, MRFAP1, MYEOV, EIF4G2, TMSB4X, MPLKIP, RNF20, EWSR1, TCEAL8, SARAF, PEPD, TMEM126B,
SHFL, RPS13, MNT, PPIF, TIMM8B, TRA2B, MRPL13, PNMA1, STAT1, GTF3A, CCNQ, RBFA, PKM, RAB32, MDFIC, POP5, SDF2, CDR2, MSL3, MRGBP, CREB1, SIRT7, VIM, ZCCHC17, RTF2,
PSMB5, RAI14, PCNA, WTAP, CSTF3, JDP2, ELAVL1, FBXO31, COPB1, ACKR3, AKR1B1, CDK7, EIF3B, LDHB, PARP2, PSMD9, SMIM12, COPRS, PPIH, AOPEP, SRSF2, IRAK1, TAF7, TUBA1B, PSMG2,
RTL8A, SPARC, AKAP13, VEZF1, PSMC5, NCBP2AS2, POLR2A, CTSC, NACA2, CFH, CTNNAL1, UCP2, PHGDH, SMYD2, STIMATE, MTPN, SLC43A3, RPS27L, RAVER1, SLC25A13, FGFR4, MRPS10, RPL19, IWS1, PSMD8,
CDKN3, ANKS6, PXMP2, NOL4L, CDPF1, KHDRBS1, WASHC5, SUOX, R3HDM1, DBI, EPB41L1, NAF1, RPL30, IPO8, CERK, B3GALT6, RPL7L1, MED6, MRPL30, COLEC12, COX7B, SSRP1, ISCU, KHDRBS3, RAB17,
SELENOS, MRM2, PTPN9, NNMT, NR1H3, RPL26, RBPJ, SIVA1, EIF2S1, RARRES2, WBP11, MEAF6, UQCRH, RNASE7, MRPL20, SPAG5, NOL9, UQCRHL, AURKA, CDCA8, SLU7, HNRNPDL, LAMTOR2, WIZ, OIP5,
PCDHGA1, PTCH1, POLR1A, PPA1, MYO19, NDUFB2, LSM12, UGGT2, DCLRE1B, CBFB, GNAQ, CEP78, TK2, NEDD8-MDP1, SURF2, EIF3I, CTNNA1, RAB34, DCTN3, U2SURP, FKBP9, MEPCE, LSM5, SFTPA2, TBCD,
CRADD, TAOK1, MTERF1, POLR2B, DDX1, COX20
